Set: Primary Adenocarcinoma Kp Jkp GSE87387 1
Species: Mus musculus
Database: Enrichr library RNAseq Automatic GEO Signatures Mouse
Study: GSE87387
Set type: genes differentially expressed between conditions of a GEO RNA-seq study

Up-regulated or higher (250):
2210418O10Rik, Ace, Acp5, Adam15, Adamts10, Add2, Adgrf5, Adgrl2, Adh7, Adora2a, Ahcy, Akap11, Akr1c12, Akr1c13, Alcam, Aldh2, Anks1b, Apcdd1, Arap3, Arhgap45, Bnc1, Aspa, Atp1b1, Atp2b4, Atp6v0e2,
Atp7b, B4galt4, B4galt6, Bcat1, Bche, Bicdl1, Bmp2, Bok, Cacna2d1, Cbln1, Cbx7, Ccdc3, Ccdc88b, Cd14, Cdh13, Cerk, Chi3l1, Chst11, Chsy3, Cldn18, Cldn34c1, Clec2f, Clmn, Cpt1c, Ctdsp1,
Ctdsp2, Ctse, Cul7, Cyb5r3, Cyba, Cyp1b1, D630039A03Rik, Dagla, Def6, Dhps, Disp1, Dlg5, Dpy19l1, Dzip1, Ecm1, Efemp2, Egr3, Eif3s6-ps2, Emp3, Enpp4, Entrep3, Eva1a, Fbxl7, Fes, Ffar4,
Fkbp10, Flt1, Fmnl3, Fzd7, Gas1, Gata6, Gldc, Gli3, Glis3, Glo1, Glo1-ps, Gm10167, Gm10709, Gm12345, Gm13736, Gm14121, Gm14296, Gm15854, Gm16439, GM20425, Gm3375, Gm4735, Gnb4, Gpd1, H2bc4,
Heatr5a, Hhex, Hpse, Hs2st1, Hs3st1, Hsd17b11, Htr1b, Ifi202b, Ifi203, Ifi204, Ifit2, Ifngr2, Ift54, Igfbp6, Il1r1, Il4ra, Ipo8, Itgb3, Itgb7, Jade1, Jag2, Kcnd1, Kcnn3, Kctd8, Klhl1,
Krt6a, Lefty1, Lgals3bp, Lifr, Lix1l, Lratd1, Ltbp3, Mafb, Mansc1, Map2k6, Meis1, Mfge8, Mgat5, Mgst2, Mmd, Mmp13, Mppe1, Mrc1, Mrpl48-ps, Mrps6, Mt1, Mt2, Mta3, Mtch1, Mtcl1,
Muc5b, Mug5, Nadk2, Ndst2, Nectin3, Neurl1b, Nfatc2, Ngef, Nisch, Nkx2-3, Nnt, Npnt, Nradd, Ociad2, Pam, Parp8, Pcdhga10, Pcolce, Pcsk5, Pde3b, Pdx1, Phf21a, Pla2g7, Pla2r1, Plce1,
Plch1, Plekhh2, Plpp3, Pnkd, Pofut4, Pogk, Prkar1b, Ptgfrn, Ptgr1, Ptgr3, Ptms, Ptprg, Ptprm, Ptprn, Rap1gap2, Rasgrp3, Rassf6, Rbp1, Rcbtb1, Rgl1, Ripk3, Ripply3, Rom1, RP23-74O12.6, Rps13-ps1,
Rps15a-ps8, Rtn4rl1, Sdc3, Selenof, Sema6d, Sh3glb1, Shf, Slc12a7, Slc16a13, Slc16a2, Slc16a3, Slc17a8, Slc1a5, Slc25a23, Slc35d1, Slc5a3, Slitrk5, Smarca1, Smarca2, Smim10l1, Sox2, Spire2, St3gal5, St6galnac6, Stk24,
Syce2, Synj2, Tbl1xr1, Tcirg1, Tmem109, Tmem176a, Tmem176b, Tmem200b, Tmem63a, Tmem88, Tnfsf11, Trim47, Tshz1, Tusc3, Ucp2, Wipf1, Zdhhc15, Zeb1, Zfhx4, Zfp219, Zfp516, Zfp57, Zfp704, Zfp706, Zfp951

Down-regulated or lower (250):
Sox9, C77370, Myzap, Dab2, Armcx4, Plekhf1, Pwwp4b, Il23a, Pkp1, Plk2, Mpzl3, Tiparp, Lgalsl, Fgd3, Gpr87, Gm7809, Gm8146, P2ry12, Il5ra, Mrgprb2, Runx3, Cgnl1, Map3k9, Irx2, Pkhd1,
Cpm, Irf6, Cep170b, Nox4, Fam167a, Nbeal2, Crb3, Ahcyl, Scarf2, Notch3, Prss8, Spaca7, Marveld3, Grip1, Shank2, Zfp629, Ube2q2, Repin1, Gdpd3, Shtn1, Slc6a17, Serpine1, Mal2, Lpcat2, Selenoi,
Ebf3, Cltb, Map7, Mapk8ip1, Lamc2, Map6, Tnc, Spns2, Kdf1, Slc35f2, Syk, Cryab, Myo7a, Egfr, Tbx15, Nphp4, Plau, Sack1h, Pcdhgb1, Upk1a, Gm6123, P3h2, Tubb2b, S100a14, Padi1,
Unc13c, Nrk, Tfap2a, Gm13456, Tfcp2l1, Mal, Hoxa10, D330020A13Rik, Ripor3, Klc3, Ror1, Igsf9, Tmlhe, LHFP, Gcnt3, Frem2, Bmp7, Golm2, Ldlrap1, Gm7993, Tspan1, Cpa4, Lepr, Alkbh3, Clic4,
Ampd3, Ddah1, Esrp1, Tspyl5, Tmed8, Cxcl12, Thsd4, Dusp14, Anxa1, Cnn2, Igf2bp1, Tnk1, Ddit4, Plcl2, Thbd, Eya4, Pdlim2, Atp2c2, Ccdc7b, Hoxb7, Galnt3, Dmrta2, Shcbp1, Mctp2, Flt4,
Gm6644, Cdcp1, Kcnk1, Rbbp8nl, Sphk1, Tmem40, Cmah, Adam12, Arhgef16, Cttnbp2nl, Ccbe1, Alg8, Il24, Sack1b, Tmem184a, Nectin2, Col4a3, Sprr1a, Rps6ka2, Stxbp6, Traip, Lipg, Zik1, Sema4f, Rnf130,
Rgs3, Myh14, Mak, Ghr, Sowahb, Bdkrb2, Cers4, Kif15, Tns3, Rps7-ps3, Cldn3, Procr, Dsp, Il18r1, Unc13d, Vgll3, Ablim1, Dsc2, Csf1r, Nipal2, Igsf23, Hmx2, Edn1, L1cam, C130073F10Rik,
Lama3, Ttc9, Rnf19b, Nopchap1, Hoxb9, Zfp182, Prom2, Ap1m2, Rps13, Card14, Ppp1r12b, Sorbs2, Zbtb32, Thbs1, Cxxc5, Cavin2, Gm6166, Ugcg, Adcy1, 2900026A02Rik, Galnt14, Hoxb8, Sema6a, AI661453, Zfp518b,
Rgs16, Baiap2l1, Stk26, Cwh43, Dsg2, Acsl6, Pop4, Stbd1, Spint1, Pwwp4a, Gsn, Sfmbt2, Kpna2, Tuba1a, Bmyc, Cntfr, Syt14, Tmprss11e, Ramac, Lypd3, Cldn4, Mvb12b, Apobr, Odc1, Cxcl16,
Drd3, Mlh3, Sorl1, Ripor2, Anxa6, RP24-229E19.1, Slc25a48, Pde2a, Ca2, Cobl, Arfgef3, Ctnnd2, Adamts1, Clstn1, Lipo3, Piezo2, Cldn7, Sgcb, Erbb3, Gadd45b, Il17ra, Zdhhc3, Mrgprb9-ps, Smtn, Gm13655
